Organism: Homo sapiens
Source: Enrichr library Table Mining of CRISPR Studies
Set type: hits from tables of published CRISPR screens

Genes (11):
AACS, ALDH5A1, BMP5, CEP128, CLCC1, DCN, LRBA, PTPRQ, SMAD6, SSBP2, TRMT6

Gene list: Pad landing cho integration loci, PMC5934685 (Table1)
Study: PMC5934685
